Gene set: AGER
Species: Homo sapiens
Database: Harmonizome dataset LINCS L1000 CMAP CRISPR Knockout Consensus Signatures
Description: advanced glycosylation end product-specific receptor. The advanced glycosylation end product (AGE) receptor encoded by this gene is a member of the immunoglobulin superfamily of cell surface receptors. It is a multiligand receptor, and besides AGE, interacts with other molecules implicated in homeostasis, development, and inflammation, and certain diseases, such as diabetes and Alzheimer's disease. Many alternatively spliced transcript variants encoding different isoforms, as well as non-protein-coding variants, have been described for this gene (PMID:18089847). [provided by RefSeq, May 2011] (NCBI Entrez Gene Database, 177)
Link: https://ncbi.nlm.nih.gov/gene/177
Set type: gene perturbation
Association: gene-gene associations by differential expression of gene A following perturbation of gene B
Measurement: gene expression by L1000 assay

Increased expression (247):
MAP7, PROM1, PERP, NFATC3, QPCT, TPD52L1, STK39, AZGP1, SPINK2, RAP1GAP2, SLC38A1, GALNT3, TIMP1, ESRP1, CPE, H2BC5, SCGB1D2, EPCAM, CASP2, CD55, SH3YL1, DNAJC12, PTK2B, SLC1A1, RFTN1,
EXPH5, EPB41L4B, SPOCK1, NEAT1, MYB, EHF, APOD, SGK1, SCGB2A1, KRT19, CLDN3, DDAH1, NEBL, S100A8, LSM5, TTC39A, POMZP3, MAP3K5, PRSS8, CHGB, PON3, ZDHHC11, DEPTOR, SLC31A2, DOCK9,
PHACTR2, P2RX5, RAB25, DNAJA3, EFNA1, COBL, CRYAB, KBTBD11, ERMP1, SLC27A2, PLCB4, ICA1, HIRA, PTPN3, EHD3, CLU, RND3, IPO13, VTCN1, HBD, INHBA, PIP, KCNS3, HSPA1A, LAT2,
BSPRY, SOX9, NUAK1, RAPGEF5, PPP1R3C, SERPINI1, SHB, NXN, PPP3CA, NNMT, GALNT7, CEMIP, ERBB3, LTF, NOTCH2, AQP1, CEACAM6, TRIB3, HOPX, ASNS, PDAP1, EXT1, CTBP2, ECM1, S100A4,
MYO1D, LUM, PPM1H, HMOX1, SLC44A4, LRP5, RAD23B, APLP2, COBLL1, MB, GRHL2, CRISP3, LRP2, SOCS1, CPB1, BTF3P11, COL4A3, TCTA, ZBED2, GALNT14, MICAL2, MAGEB2, KLK11, PTPN13, MN1,
NBPF10, SLCO4A1, IRF6, HDDC2, S100A14, BAX, SLC16A6, PCP4, MED13L, SCGB2A2, IFT57, PPL, CD1E, DYNLL1, KAZN, EFR3A, BASP1, GNAS, CDS1, PDE10A, SCARB2, HTATIP2, TPSAB1, NUPR1, TUFT1,
TDO2, ANGPT1, ATP2A3, CXCL9, TACSTD2, MSMB, STX3, CBFA2T3, TSPAN12, TENT5A, SLC38A2, LIMCH1, TMPRSS2, ST6GALNAC5, SORL1, GSE1, HPN, ADM, OAZ3, ARNT2, MYO6, YWHAH, AKAP8L, ARHGAP29, TSPO,
ACOT13, CACNA1D, GATAD2A, CCNA2, SMURF2, PLPP2, SIRPA, FCN3, UGT8, PCSK1, CCNG2, ADAMTS1, CCL19, PRKCZ, RAB8A, NOTCH2NLA, STIP1, TCAF1, CRIP1, MTCL1, SHC1, CDC34, ADARB1, ACSL1, CYB5R2,
SPRED2, OSBPL10, CGA, PLEKHM1, RRAGC, WWC1, ADO, TRAPPC3, CYP27B1, TES, PLXND1, MED23, ABCA2, GLUL, SHROOM2, CDH13, RC3H2, TMEM158, UBA1, NDNF, HMGCS1, ELN, GUCY1A1, DCN, ST18,
SLC2A6, UXT, HEBP2, SLC15A2, EMX2, DHCR7, ADAM28, NFASC, PEX7, JADE3, ABLIM1, AUTS2, ERBB4, STEAP4, C1orf116, CTSD, LPIN1, SOX4, PSMD5, AMH, CLDN4, ESRP2

Decreased expression (250):
PLAT, LGALS13, AKR1B10, CDH2, CFI, MDK, MMD, FCGBP, RNF167, PI3, S100A7, SAMSN1, AP1S2, TMT1A, GPM6B, CCL4, AK4, SERPINA1, PIR, LGALS3BP, PRKAR2B, GPR183, A2M, ARID4A, CHP1,
SFRP1, NES, IL7R, EPHB2, ELOVL2, SRC, LYN, NELL2, NID1, THBS1, CXCL8, PLP1, MDFIC, DMD, GPX1, TNFSF10, S100A2, SERPINB9, TMEM45A, PIPOX, ADORA2B, IFI44L, CD53, TRIB2, BST2,
SORBS1, CNTN1, ABCG2, NDN, ALDH1A3, JCHAIN, FCGR2A, DIRAS3, LCP1, TPBG, GLIPR1, EGR3, PITX3, PLS3, TFPI, MATN2, ITGB3, RGS1, MPPED2, LAPTM4B, APOBEC3G, ADH5, ASH2L, BTG3, ADH1B,
OPHN1, EDNRB, FGF2, XAF1, OLFM4, STOM, MIA, SFN, NSG1, PTN, HSPB1, ABCA8, BCHE, GGH, TMEM255A, RARRES1, EIF4EBP1, FCGRT, LY6D, IQGAP2, ARHGAP15, SYNM, NELL1, ERAP2, CHRDL1,
LEPROT, TCEAL2, PTPRZ1, WNT5A, GPR65, HPSE, CD48, PRKCA, FZD6, QKI, RAP1B, PEX2, CPM, SLC4A4, TNC, ANXA5, SCD5, PDLIM4, CLEC2B, B3GNT1, COL6A1, SLC16A1, ANPEP, CNN3, RGS20,
CDKN2C, STEAP1, PTGER3, PRDX2, UBE2E3, MOXD1, S100B, PEG3, TUBB2A, HERPUD1, CTSC, SLC16A4, FBLN1, CAV1, PGC, LYPD1, COL21A1, NCF4, GPR137B, SEC23A, HERC5, LTBP1, DEFB4A, ALB, VPS35,
SRGN, CHCHD7, MX2, TNFRSF1B, LPAR6, GBP1, FOXF1, ARHGEF6, DENND2B, KRT13, HNMT, CES1, NTS, BAG2, APOC2, SPCS1, NMB, ATP1A2, GIMAP5, C9orf40, OLFML3, ECI2, LAPTM5, GFPT2, GATM,
COL4A5, CCL20, PDZD2, IFITM2, REG1A, CGRRF1, OGN, STK10, PTDSS1, TWIST1, BPHL, DHRS3, CNN1, THBD, EFEMP1, CLCA1, SRPX2, PTGES, NAP1L3, RAB8B, FUT8, KCNF1, MAFB, ENO2, TDG,
DDX11, CRABP1, SEMA3B, CCNG1, MSX1, STAB1, STAT5B, ORM1, TOMM20, F2R, LRRFIP1, DZIP1, HCK, CDCA4, FAM162A, SELENOF, SMC1A, PMEPA1, TCEAL9, NSL1, POLE2, NRN1, IFI16, MTMR11, AKAP12,
PALMD, DCK, C1R, PHF11, ALDH1A2, LCP2, KLF2, ISG15, DAXX, SKP1, AFP, HOXA5, HSPA13, MEIS2, TMEFF1, FOXG1, MT2A, ADAT1, AASS, PCCB, NHS, GPR171, PCSK5, ABCC3, CDH3
